Set: CPC015 MCF7 6H-suloctidil-10.0
Species: Homo sapiens
Database: Enrichr library LINCS L1000 Chem Pert
Set type: genes differentially expressed after treatment with a drug or compound
Resource: https://clue.io/

Up-regulated or higher (27):
ARF6, ARHGAP11A, ATG12, BATF, CACYBP, CBFA2T2, CDC20, CDY1, CEP104, CIZ1, CLCN7, CLTA, COIL, DICER1, DMPK, DSG2, EPHA3, ERG28, FN1, GAR1, GINS3, ITPR1, NOTCH1, P2RY13, PTK2B,
RAD50, TAF1A

Down-regulated or lower (11):
ALDOA, CDC27, CDC42BPA, DCAF8, GAS2, HTR3A, IPO9, KCNJ12, NTRK2, PDE4DIP, REX1BD
